Organism: Homo sapiens
Source: Harmonizome dataset LINCS L1000 CMAP Chemical Perturbation Consensus Signatures
Set type: small molecule perturbation
Association: gene-small molecule associations by differential expression of gene following small molecule perturbation
Measurement: gene expression by L1000 assay

Increased expression (245):
MINAR1, MRPL49, APOC1, PUS7L, FZD7, BANF1, ORC3, DNASE2B, TCP10L3, CA5A, EPCIP, ARMCX4, PTGES3, NRAP, SSX2IP, NXN, RNASEH2A, DDX47, CA14, CD59, ITGB1, AKIP1, MPV17, RND2, POLR3F,
MYL9, MMACHC, ARHGAP12, ENSA, AZGP1P1, BRIX1, CNN3, PEX19, MUC7, KCTD3, VPS45, CYP2R1, DENND2B, CASD1, LIN7C, RHCG, EIF2B1, SLC13A2, S100A7, FABP5, LINC00939, PIAS2, TIMM8A, UBE2NL, AIMP1,
SCNN1G, MEA1, ARF3, RPL3L, PRDM16, TRMT112, MXRA8, BMPR1B, EMC6, TCEAL9, CNGA3, RPL23AP7, GLIPR1, BLM, CNGB3, FST, ARHGAP22, PHKA1, GPN3, RNF5, UBASH3A, TAGLN, TBX5, BBS10, PPM1E,
PSMG1, HMGN2, TAF1B, KAT8, ARMCX6, MUSK, C1QB, POLR2F, SH3BGRL, RANBP1, H1-4, SDHAF3, WNT16, MAGIX, FGF14, ABCG5, HTR7P1, CD83, MIS18A, RIT2, MCCC2, C1QA, SHQ1, DTNA, CACNA2D1,
CADM4, ARL1, PRELID3B, PDE11A, NUBP1, ACKR5, P2RX2, MYH6, MYL12B, MAP7D3, ART3, CD52, LRIT1, RNGTT, HDAC2, PTMA, BCAP29, MOCS2, TRDMT1, SRSF3, TRPM8, AGFG2, PSMB3, LYZ, ADSL,
FOXE1, SH3BGR, HEMK2, GUCY2D, PPARGC1A, SMCO4, VPS35L, PHACTR2, SGCB, FAM234B, GLRA1, SMYD3, HOXA6, TLR5, PDK2, FASTKD1, MRPS18C, TREM2, RNF141, DIMT1, MRPL36, MRPL9, ENO3, NR2C2, HSBP1,
PRMT8, LYRM4, APOBEC3B, PRPF39, DLEU1, SH3TC1, MORF4L2, LINC00339, APIP, YME1L1, NIF3L1, UBE2E1, RNASE6, RBFOX2, PPAT, SNX3, CPVL, DDX6, CCNK, ATG12, TRA2B, SETMAR, NCOA2, TIMM10, NOP10,
STAG3L4, DCAF16, CCDC92, MS4A6A, KRT34, DSN1, LRRC1, SPARCL1, SLC4A7, OR10C1, FBXO40, MTHFD2L, LGI1, TSHR, ZNF442, C9orf40, HOXA2, DNAJC9, WDR70, CD33, ACHE, ITGB2, PCDHGA1, FKBP1A, DDX25,
CSRP2, SMAD9, HSPB6, ADRB1, MRPS14, GLOD4, ZNF669, MGAT4A, COL13A1, RBMS3, HMGN1, HTR5A, ASTN1, LLGL1, ARMCX2, BCKDHB, C19orf53, ZSCAN12, RRAGB, SPRYD7, GPSM3, NUDT15, MT3, HLA-DPA1, CSTF2,
HTN3, FOXF2, KDELR3, COTL1, CSTA, FSTL1, XPNPEP3, POP5, ACOX2, GATD3, RENBP, COA3, CTAGE11P, KLHL23, SERPINA3, FOXL1, PRR16, ITGAE, GABRB1, C12orf43

Decreased expression (202):
CLASRP, IGF1, PIGZ, TEC, EGFL6, SOX17, AFG3L2, PMAIP1, HOOK1, PGR, SEMA6D, KIF5A, SLC30A1, SNRNP70, PLLP, NECTIN2, EGR3, GFM1, OR1E1, COL14A1, SPAG4, ZNF446, PRKD2, MMP14, UBE4A,
FBXW7, MBD1, PLEKHG3, IGSF9B, CD200, FOXJ3, FOXO1, TSHB, SOX4, IL22, THTPA, LGALS14, SLCO1A2, SYT13, BHLHE41, ELF4, KCNMB3, SRRM2, KAT6A, MATN1, TLE4, MMP28, URGCP, SPDEF, ARIH1,
ZNF768, TRIM66, GARS1, GAB2, BCORL1, PTGER4, LAMC2, CLSTN3, BAMBI, GLDC, SEMA4A, HOXD11, CTDP1, KIAA0040, C14orf93, ZFYVE9, KHDRBS1, ABL2, CCDC9, PRPF19, TRPC6, SPON1, GAREM1, GBF1, ZNF592,
CHD8, ATXN1, TFF3, GABPB1, OR2S2, LAMA3, EMD, LPGAT1, IRF4, ASRGL1, DAPP1, DEPDC5, EML2, ZNF701, SVEP1, PTPN6, SELP, UBOX5, CXXC1, JAK3, TRANK1, SQOR, TAP2, BICRA, BAIAP2L2,
VAV3, PPP6R1, DFFB, NCOA6, CADPS2, TOB2, PARP1, GIT1, PTGIR, PI4KB, POF1B, CASK, GCM1, NRDC, KDM4A, CH25H, PER3, KCNA10, CD70, LAMP5, DYNC1H1, ARL4D, CCDC47, CHD4, CRAT,
PIK3C2B, PTK2B, FKBP6, PSPC1, ELOVL1, IL33R, GPR107, RUNDC3A, RBM10, KDM7A, NPY5R, GNPDA1, CNOT4, LRRC41, ELAC2, DOHH, FBXO46, TNFRSF10B, PLXNB1, SERPINA1, ABCA12, ZPBP, FA2H, STAT5A, USP19,
RFX3, RASSF7, PCSK5, AFF2, PALM, KIF13B, DRD5, ANK1, PPP1R16B, GPR157, LAX1, SLC16A5, VCP, MMP19, GDF15, CEP170B, OR3A3, LIMK2, TUT1, RDH8, CHRNA10, WIPI1, REEP4, ITIH5, CCNL2,
POU2F1, TRAPPC6A, VEGFD, POMT2, ANK3, DHX30, SLC20A1, TP53BP1, SPINT1, SETD1B, VPS41, FMOD, SCNN1A, CELF1, NEDD9, ATF5, SETDB1, IL20RA, HEY2, CHST1, OVGP1, DTX4, PLOD3, NDUFV1, NDNF,
ESR1, UNC93B1

Gene list: BRD-K25559116
